Gene list: LARP4B
Organism: Homo sapiens
Source: Harmonizome dataset CM4AI KOLF21J CRISPRi Gene Perturbation Atlas
Set type: gene perturbation
Association: gene-gene perturbation associations by differential expression of gene A following perturbation of gene B
Measurement: gene expression by RNA-seq
La ribonucleoprotein domain family, member 4B. This gene encodes a member of an evolutionarily conserved protein family implicated in RNA metabolism and translation. Members of this family are characterized by the presence of an La motif, which is often located adjacent to one or more RNA recognition motifs (RRM). Together, the two motifs constitute the functional region of the protein and enable its interaction with the RNA substrate. This protein family is divided into five sub-families: the genuine La proteins and four La-related protein (LARP) sub-families. The protein encoded by this gene belongs to LARP sub-family 4. It is a cytoplasmic protein that may play a stimulatory role in translation. [provided by RefSeq, Oct 2012] (NCBI Entrez Gene Database, 23185)

Increased expression (250):
MLANA, GABRD, APOBEC3H, CISH, SERPINE3, PLET1, AKNAD1, PSCA, ZBTB47, SLC22A11, HSD17B3, CA4, SCRT2, POTEI, VWA3A, ERAS, FIBIN, TEX38, MYH7B, PNMA8C, TCEA3, CD226, CNR2, H4C1, ALLC,
LRRC63, AHSG, CIB3, CX3CL1, SLC35G5, SLC4A9, TNNI1, MILR1, PKD1L1, PAX8, GJB1, CCL5, HGD, HES3, ASB17, ADH1A, ASPA, AANAT, MUC20, BHMT2, MAS1, THEMIS, NMUR2, RTP3, HAND1,
HIC1, NPIPA5, PCGF3, DIRAS3, NUGGC, HAS1, RPL35, TDRD6, TDRD9, RAB20, RGPD3, RLN1, HES2, IFTAP, TRNAU1AP, SMPX, IMPG1, ZNF705A, ABCA8, FAM240C, TTC7A, LTF, CCR9, PDC, PKD2L1,
FMO3, IHO1, UBE2L5, PPDPFL, SOFU1, RTL5, CCN5, CPHXL2, GGTA1, ACER1, CDSN, PRR18, SLC45A2, COX4I2, TMPRSS11D, CD6, AGTR1, INHBC, FGD2, CDH5, LIPH, DUXB, SRPX2, CISD2, MS4A6E,
TACSTD2, PCDHB10, GGT5, PCDHA6, SLC35D3, TMEM229A, DRC5, SPDYE6, ARHGDIB, SPINK4, SMYD1, CYP2A6, GOLGA6B, HMGCS2, EFCC1, CPA5, MAB21L3, FAM209A, EVPLL, CTAGE9, HCRT, COPS7A, CPZ, STAB1, TFAP2A,
CLIC5, GRIN1, OR56A4, KCNA6, NXNL1, SERPINA6, CCL15, FOXF2, ERVV-2, GBX1, CNGB1, GOLGA8N, CCDC170, LRRC24, LRRC26, NMBR, EFCAB12, QRFP, SLC22A24, ZFP92, LRRC15, BSPH1, GDPD3, CTSE, OCA2,
PLCD3, DMRTB1, TMIGD2, CLCNKB, PATE2, PIK3C2G, PTCRA, WFDC13, RDH16, OR14A16, PXT1, GH2, KCNJ15, HHIPL2, RGR, MAGEB17, ACKR3, PRSS54, LAG3, HRG, HEPACAM, KCNK15, PSMD4, DDHD1, PTRH1,
MYH2, LRP5, TRPV4, PHF14, AKR1C3, KCNJ13, E2F6, SKIL, SLC39A13, TMIE, ZNF804B, PGF, SLC2A4, BLOC1S4, C14orf132, ACAT1, WAC, PPP1R14A, SPTAN1, DNAJC5, ZNF296, XRN1, ARL4C, VCAN, PDZD11,
KLK10, CLCN4, BAG5, GPR176, WBP4, ARID4B, C3orf62, RPS27, EEF1A1, MRPL33, SETDB2, CHTF18, CLN6, CD163L1, ZNF300, PEBP1, SCAMP2, CHIC2, AP4S1, ZNF664-RFLNA, RAD21, RPSA, RACK1, OXA1L, CCDC40,
LAMA5, CA13, ORAI3, RPS8, RAD54L, NUB1, EVA1A, CBX3, LRRC8D, DCTN3, PRR11, GALNT10, NSD2, ARF3, ARHGEF15, GRM3, MATN2, ZNF606, AMPD3, CNIH1, PRR36, ANKRD17, COG7, KPNA5, PWWP2B

Decreased expression (125):
ZBBX CHRNA4 TNFSF9 NDUFV2 PCDH7 LCORL BTLA TMPRSS11E SLC25A14 TFPI ZSCAN1 KCTD11 LARP4B ABCD1 ADGRD2 KIF1C ZNF225 NFXL1 HBEGF PHRF1 SH3BP5 C2orf81 SHROOM2 NR1D1 TAF13
IL20RA MATCAP1 CDK14 HSP90AB1 SOX7 NTRK3 WASHC2C CSNK2A3 IQCN GPR34 NFIX KCND1 GRIN2C ABO SPX INSYN1 TMEM82 HTR6 MLH3 PID1 CACNA1I TMEM236 KCNRG FBLN7 HDHD2
S1PR5 PARVG CRYGA NUP214 CRYBA4 FBXL22 PLA1A DRD3 PAG1 LRRC36 STAB2 GFI1B CLEC4C CAMK2B ACSM1 RAMP3 TMEM132E SHBG SLC51B EXTL1 TSPAN16 MRPS18B SLC29A4 HLA-F SLC7A11
MCCC2 SF3B6 RP2 GSTK1 INAFM1 MARK4 RWDD3 RAE1 DPPA2 TSACC F3 AK8 SLC4A5 QKI PITPNM2 NDUFAF8 MMP26 SAMD13 PER3 FMN1 DAB2IP ERI2 TMEM181 ZNRF2 RAB2A
PPME1 CERS6 TUBB2A FBXO11 CRTAC1 CD248 SCN2A PML TRIP4 ZFP64 THEMIS2 RFC2 ITPRID1 ZWILCH ANG PLP1 HS3ST1 SLC25A36 ABCC5 TPMT DNAH9 TANK RFX3 CHST3 PSMA2
